Organism: Homo sapiens
Source: Enrichr library LINCS L1000 Chem Pert
Set type: genes differentially expressed after treatment with a drug or compound
Resource: https://clue.io/

Up-regulated or higher (81):
- ABCC6 (ATP binding cassette subfamily C member 6)
- ABI2 (abl interactor 2)
- ACTL8 (actin like 8)
- ADCY9 (adenylate cyclase 9)
- ADH5 (alcohol dehydrogenase 5 (class III), chi polypeptide)
- AKAP13 (A-kinase anchoring protein 13)
- ANK1 (ankyrin 1)
- APOE (apolipoprotein E)
- ARID5B (AT-rich interaction domain 5B)
- ASTE1 (asteroid structure-specific endonuclease 1)
- ATG4A (autophagy related 4A cysteine peptidase)
- BCAP29 (B cell receptor associated protein 29)
- CAPRIN1 (cell cycle associated protein 1)
- CCDC69 (coiled-coil domain containing 69)
- CCKAR (cholecystokinin A receptor)
- CDK1 (cyclin dependent kinase 1)
- CDK18 (cyclin dependent kinase 18)
- CENPN (centromere protein N)
- CEP68 (centrosomal protein 68)
- CEP85 (centrosomal protein 85)
- CHAC1 (ChaC glutathione specific gamma-glutamylcyclotransferase 1)
- CLU (clusterin)
- CPD (carboxypeptidase D)
- CRBN (cereblon)
- CREB1 (cAMP responsive element binding protein 1)
- CSNK1G1 (casein kinase 1 gamma 1)
- CTAG2 (cancer/testis antigen 2)
- CYP1A2 (cytochrome P450 family 1 subfamily A member 2)
- CYP2E1 (cytochrome P450 family 2 subfamily E member 1)
- DBP (D-box binding PAR bZIP transcription factor)
- DECR2 (2,4-dienoyl-CoA reductase 2)
- DGKE (diacylglycerol kinase epsilon)
- DKK3 (dickkopf Wnt signaling pathway inhibitor 3)
- DYNC1LI2 (dynein cytoplasmic 1 light intermediate chain 2)
- EBP (EBP cholestenol delta-isomerase)
- EFNB2 (ephrin B2)
- EGFR (epidermal growth factor receptor)
- EHD2 (EH domain containing 2)
- EID1 (EP300 interacting inhibitor of differentiation 1)
- ELK4 (ETS transcription factor ELK4)
- ENSA (endosulfine alpha)
- EPS15 (epidermal growth factor receptor pathway substrate 15)
- FAM174B (family with sequence similarity 174 member B)
- FAM184A (family with sequence similarity 184 member A)
- FBXL12 (F-box and leucine rich repeat protein 12)
- FSD1 (fibronectin type III and SPRY domain containing 1)
- GCAT (glycine C-acetyltransferase)
- HDGFL3 (HDGF like 3)
- HMBS (hydroxymethylbilane synthase)
- HS3ST3A1 (heparan sulfate-glucosamine 3-sulfotransferase 3A1)
- HTR5A (5-hydroxytryptamine receptor 5A)
- HUNK (hormonally up-regulated Neu-associated kinase)
- IFNA14 (interferon alpha 14)
- IFNA2 (interferon alpha 2)
- IFT122 (intraflagellar transport 122)
- INTS9 (integrator complex subunit 9)
- ITCH (itchy E3 ubiquitin protein ligase)
- KAZN (kazrin, periplakin interacting protein)
- KCNMA1 (potassium calcium-activated channel subfamily M alpha 1)
- KDM4A (lysine demethylase 4A)
- KLHL27 (kelch like family member 27)
- KRIT1 (KRIT1 ankyrin repeat containing)
- LHCGR (luteinizing hormone/choriogonadotropin receptor)
- LPGAT1 (lysophosphatidylglycerol acyltransferase 1)
- MKNK1 (MAPK interacting serine/threonine kinase 1)
- NEMP1 (nuclear envelope integral membrane protein 1)
- NPRL3 (NPR3 like, GATOR1 complex subunit)
- OGFOD3 (2-oxoglutarate and iron dependent oxygenase domain containing 3)
- OGT (O-linked N-acetylglucosamine (GlcNAc) transferase)
- PCCB (propionyl-CoA carboxylase subunit beta)
- PCM1 (pericentriolar material 1)
- PLA2G2E (phospholipase A2 group IIE)
- PPP1R7 (protein phosphatase 1 regulatory subunit 7)
- PSORS1C2 (psoriasis susceptibility 1 candidate 2)
- PTMA (prothymosin alpha)
- SOS2 (SOS Ras/Rho guanine nucleotide exchange factor 2)
- TAFAZZIN (tafazzin, phospholipid-lysophospholipid transacylase)
- TAPBPL (TAP binding protein like)
- TBC1D1 (TBC1 domain family member 1)
- TXNRD1 (thioredoxin reductase 1)
- ZNF329 (zinc finger protein 329)

Down-regulated or lower (83):
ERBIN, DPY19L2P2, MRPS2, PTGS1, PDIA6, ACOX1, C1orf54, DHRS2, CLDN7, CASP1, APOE, POU5F1P4, IPO13, PRLH, BBS7, CD53, CACNB1, AQP1, DKK3, IL22RA1, ADRB2, IGFBP2, BICD2, ABCF3, CDH2,
KDR, B4GALT7, ZSCAN18, MAST2, CDT1, BPESC1, CEACAM7, CENPC, DGKD, BMP2K, ICAM1, CDKN2D, PSMC3IP, GM2A, COL8A1, RIGI, L1TD1, EDNRB, ALPL, CYLC1, DCHS2, MMP1, ZNHIT2, DDR2, APBB2,
ANKRA2, HSPH1, IGFBP1, AP3S2, CHI3L1, GPATCH8, ATP1A1, NALF2, DNAJC16, RENBP, CENPS, COQ8A, KNOP1, IGHM, DNAL4, AIRIM, CIB2, ARHGAP35, ITGB3BP, ATG3, HSD17B11, DNAAF2, ADGRB1, ZSCAN2, BEX4,
UBE3B, DPYD, ARPP19, AKT1, SLC27A3, COL11A2, PTPN1, ZNF91

Gene set: CPC005 A375 24H-fluocinolone acetonide-10.0
